# CPC004 VCAP 6H-norpramin-10.0

Organism: Homo sapiens
Source: Enrichr library LINCS L1000 Chem Pert
Set type: genes differentially expressed after treatment with a drug or compound
Resource: https://clue.io/

Up-regulated or higher (47):
ABL1, ADH5, AMOT, ARHGAP28, BATF, BAZ2A, BTBD7, C5, CA12, CACYBP, CALM1, CASP10, CASQ2, CBFA2T2, CBLL1, CDC20, CDK2, CFAP45, CHMP2B, CHRDL1, CIZ1, CLCN7, CLPX, CLTA, CRK,
DLGAP1, DNAJC9, DSG2, EP400, EPPK1, EPRS1, FICD, GHR, GMNN, GNB5, GPR12, HLF, HSPH1, ITGB5, MSH6, NAXD, NOTCH1, RPL39L, SPP1, TENT4A, TMEM259, ZNF586

Down-regulated or lower (17):
ACSBG1 ADRA1A ANKRA2 BAZ2A BMAL1 COL4A3 CSGALNACT2 CUL9 FAM234B FKBP4 HNRNPH2 IL16 ITCH KIAA0319L LOX LRCH1 SRCAP
